Experiment: HSF1 KD HUMAN GSE3697 CREEDSID GENE 777 UP
Species: Homo sapiens
Database: ChEA3 benchmark signatures
Content: genes that go up after a single transcription factor is knocked out, knocked down or overexpressed (GEO study)

Genes (220):
SAV1, PRR16, INA, BBS7, RCBTB1, RNF2, SH3YL1, POLD3, WSB2, PRR3, SAT1, TFB2M, AUH, MARCKSL1, SMN2, BMI1, MID1IP1, RBM38, RRP15, PRKX, HAUS6, KRT14, DDX52, NUAK1, SPINK5,
CCDC47, DKK1, EN1, LUC7L2, MRS2, POLR1G, GOLPH3L, GPN3, TAF5, PPM1H, ODC1, HDAC2, UBAP2L, GPNMB, SLC12A2, ZNF140, ALPP, FRAT2, AUTS2, GABRE, FBXO46, PLS1, SKP2, PAGE1, HMGCS1,
CAPN15, ASNS, INHBC, PSTPIP2, LZTFL1, MIPEP, IFRD1, SACS, CCDC88C, SERINC5, RRS1, GREM1, FUBP3, DNAJC7, GRINA, RPGR, PEX5, UBP1, ISL1, ASXL2, SDAD1, NUP62CL, DIDO1, PRPF39, CCNJ,
TMEM183A, RASGRP1, RPP40, RRAGB, DNAAF2, PTPRZ1, FXN, UBE2S, KIFC1, PPDPF, ZNF106, SLC25A15, INPP5A, HMGA1, SACM1L, MRPL19, RAC3, TLN1, METTL5, CDK8, ZNF468, SP3, PTBP2, PSMD11, ZNF23,
SF3A3, DEAF1, TSNAX, GATA6, TAF1A, CEP83, FKBP10, CPOX, GRAMD2B, PLAGL2, SEH1L, CLK1, PTPRR, MAP1S, OPHN1, GAGE8, JADE3, ANKH, STK38L, FOSL1, PUS7, NEFH, HMGA2, EXO1, MDK,
VTI1B, CDC42EP1, KIF23, SAFB2, TWIST1, KLHL5, EFR3A, SPRY2, KIN, FOXL2, CDC7, RPL38, HSPBAP1, ANP32A, VPS37B, KDM1A, RNF19B, SF3A2, NPM3, PIBF1, SDHAF3, SIRT1, RPIA, TMEM39B, PELP1,
FABP5, VLDLR, RRN3, TMEM147-AS1, MEPCE, C10orf95-AS1, HDAC5, RPL27A, DUSP10, MSL2, RCC1, YWHAE, ACTL6A, SHTN1, ACSL4, CSNK2A2, KHSRP, TVP23B, IER3IP1, SYNE2, EEF1E1, MSANTD2, TRIM28, PPP1R13L, GAGE12C,
ZFP69B, CTDNEP1, MTHFD2L, PXN, WDR43, JRKL, GNL2, LHX6, MARCKS, TMA16, YEATS4, MNS1, SNRPE, KIZ, SULT1E1, RPP25, MRPS10, TRMT11, OTUD3, FAM193B, RUNX3, HIRA, DNAJC2, EFHD1, MAFF,
GTF2H4, INPP4B, HERC5, SINHCAF, PMCH, PDZD8, IL7, PELI1, SLC27A2, UTP25, ERF, MRPL2, ZNF580, HOXC6, ALDH1A3, RHOB, OSR2, GCH1, HOMER1, DCAF1
